Gene set: CPC012 ASC 24H-BRD-K89626439-10.0
Species: Homo sapiens
Database: Enrichr library LINCS L1000 Chem Pert
Set type: genes differentially expressed after treatment with a drug or compound
Resource: https://clue.io/

Up-regulated or higher (39):
BNC2, MT1G, DAP, FBXO24, NCR3, NPRL3, CTBP2, MYO1F, NEUROG3, MTMR7, NBR1, MEIS3P1, APOF, CDK10, TAPBPL, CTRB2, PPP2R5D, PRR5, ECEL1, ATP6V0C, ACHE, CNDP2, MTERF4, PRR14, AP3S2,
KCNF1, AKIRIN2-AS1, CTNNAL1, ADRA1A, FGA, DEFB1, ANGPT2, NR4A1, CASKIN2, BIN3-IT1, ASB4, IL12A, ARID4B, MAP2K2

Down-regulated or lower (49):
ADRB3, AGL, ANKRD36BP2, APMAP, BAD, BCKDK, BCL10, CAPZB, CASP3, CCDC59, CDC14B, CDK17, CENPM, CNOT4, COA1, CREBBP, CUL4A, CUL4B, DDX19A, DLEC1, EPB41L3, FNBP1, FOS, G3BP1, GOLGB1,
GRAMD1C, GRN, HLA-DRA, INHBA, LYN, NOP14-AS1, NTRK2, OPLAH, PIK3C2B, PYGL, RAI14, STAT5B, TIMM17B, TMEM230, TRAF5, ZNF443, ZNF783, ZNF787, ZNF79, ZNHIT2, ZNHIT3, ZNHIT6, ZSCAN12, ZYX
